Set: CPC002 VCAP 24H-procaterol hydrochloride-10.0
Species: Homo sapiens
Database: Enrichr library LINCS L1000 Chem Pert
Set type: genes differentially expressed after treatment with a drug or compound
Resource: https://clue.io/

Up-regulated or higher (37):
AKAP13, ANP32A, AP2S1, ARHGAP25, ARID1A, ATG12, ATIC, BABAM2, BAIAP2, C5, CA14, CALR, CCND2, CCND3, CENPN, CEP104, CSHL1, CUL3, DBR1, DUSP14, ERBB3, FOXG1, GAP43, GAPDH, GPR22,
HEMK1, HES1, IPO9, KAZALD1, KCNJ12, PIGH, RAD50, SLC2A6, STK38, TAX1BP1, ZSCAN16, ZYX

Down-regulated or lower (54):
HAB1, CYLC1, CASQ2, HSPA13, DECR2, IGFBP2, HTR2C, NOSIP, HBB, COLQ, RASGRP2, SHTN1, PCLAF, KLK13, COPS8, UGCG, CAND2, BBIP1, IKBKB, ALDH4A1, APOOL, CTNNA1, CARTPT, ZNF83, ACSF2,
ACBD3, GMFB, CMA1, RACK1, BNIP3, PLEKHH3, BRD4, ACSL5, AKT1, FAM120A, BMAL1, TM9SF2, IFNA14, CDKN2D, LINC00574, GAPVD1, BRD3OS, MYO10, IGFBP1, INF2, ABHD2, ING1, CRYZ, PPP1CA, SPTAN1,
TP53BP1, ATF4, COPS7B, CUL4B
